# LJP005 MDAMB231 3H-GSK-1059615-10

Organism: Homo sapiens
Source: Enrichr library LINCS L1000 Chem Pert
Set type: genes differentially expressed after treatment with a drug or compound
Resource: https://clue.io/

Up-regulated or higher (21):
ACSL1, BHLHE41, CHIT1, FABP4, FHL1, GBP2, H2BC8, HLA-DPA1, LPL, LPXN, MYO6, NEFL, NUPR1, PDE4DIP, POSTN, PRSS21, RGS2, S100A10, TSC22D3, XIST, ZIC1

Down-regulated or lower (43):
- ADGRF5 (adhesion G protein-coupled receptor F5)
- LPAR1 (lysophosphatidic acid receptor 1)
- NPEPL1 (aminopeptidase like 1)
- EIF5A (eukaryotic translation initiation factor 5A)
- FABP5 (fatty acid binding protein 5)
- NOSIP (nitric oxide synthase interacting protein)
- DPYSL2 (dihydropyrimidinase like 2)
- CSTA (cystatin A)
- SERPINA1 (serpin family A member 1)
- ECM1 (extracellular matrix protein 1)
- DUSP6 (dual specificity phosphatase 6)
- LGALS3BP (galectin 3 binding protein)
- CA12 (carbonic anhydrase 12)
- CAVIN2 (caveolae associated protein 2)
- TIMM9 (translocase of inner mitochondrial membrane 9)
- YWHAE (tyrosine 3-monooxygenase/tryptophan 5-monooxygenase activation protein epsilon)
- ID1 (inhibitor of DNA binding 1)
- IL1R2 (interleukin 1 receptor type 2)
- EGFR (epidermal growth factor receptor)
- HMGCS1 (3-hydroxy-3-methylglutaryl-CoA synthase 1)
- PPP2R3C (protein phosphatase 2 regulatory subunit B''gamma)
- MAP7 (microtubule associated protein 7)
- CCND1 (cyclin D1)
- CD24 (CD24 molecule)
- GNG11 (G protein subunit gamma 11)
- NT5DC2 (5'-nucleotidase domain containing 2)
- AGTR1 (angiotensin II receptor type 1)
- FOS (Fos proto-oncogene, AP-1 transcription factor subunit)
- SPRED2 (sprouty related EVH1 domain containing 2)
- DERA (deoxyribose-phosphate aldolase)
- ALDH3A2 (aldehyde dehydrogenase 3 family member A2)
- HLA-DQA1 (major histocompatibility complex, class II, DQ alpha 1)
- ASPH (aspartate beta-hydroxylase)
- TCIM (transcriptional and immune response regulator)
- UBE2S (ubiquitin conjugating enzyme E2 S)
- CLC (Charcot-Leyden crystal galectin)
- BMP4 (bone morphogenetic protein 4)
- RIN2 (Ras and Rab interactor 2)
- GPX1 (glutathione peroxidase 1)
- ATF5 (activating transcription factor 5)
- ADRB2 (adrenoceptor beta 2)
- TPD52L2 (TPD52 like 2)
- FOSL1 (FOS like 1, AP-1 transcription factor subunit)
